Organism: Mus musculus
Source: Enrichr library Gene Perturbations from GEO
Set type: genes differentially expressed after knockdown, knockout, mutation or overexpression of the named gene
Resource: http://www.ncbi.nlm.nih.gov/geo/

Up-regulated or higher (403):
1110002E22Rik, 2310022B05Rik, Abca8a, Abracl, Ace, Acox1, Acta1, Actb, Actg1, Actr3, Adam9, Adss1, Akap6, Akr1a1, Angptl2, Ank, Ankrd1, Ankrd23, Antxr2, Anxa2, Ap3s1, Aplnr, Aplp2, Apoe, App,
Arf1, Arhgdia, Arl2bp, Arln, Arpc3, Art1, Asb8, Aspn, Atp1b1, Atp1b3, Atp6v0c, Atp6v1f, Axl, Bgn, Bhlhe40, Bicc1, C1qa, C1qc, Calm1, Calm2, Calr, Camk1, Cap2, Capns1, Capza2,
Carns1, Cbfb, Ccdc80, Ccn2, Ccnd1, Ccng1, Cct2, Cct6a, Cd34, Cd74, Cd81, Cd9, Cdc42, Cdh2, Cfl1, Ciao2b, Cilp, Clic4, Clic5, Clip4, Clptm1l, Clu, Col15a1, Col1a1, Col1a2,
Col3a1, Col4a1, Col4a2, Col5a1, Col5a2, Col6a1, Col6a2, Col6a3, Col8a1, Cpe, Crip1, Crtap, Csf1r, Cst3, Ctnna1, Ctnnb1, Ctsb, Ctsd, Ctsz, Cyb5r3, Cygb, Dbp, Dcn, Des, Doc2g,
Dpt, Dsp, Dstn, Dusp1, Dusp5, Ecm1, Eef1a1, Eef1b2, Efhd2, Egr1, Ehd4, Eif2s3x, Eif3f, Eif4a1, Eif4a2, Emp1, Ephx1, Esr1, F2r, Fat1, Fbn1, Fez2, Fgf1, Fkbp1a, Fkbp9,
Flot1, Flot2, Fn1, Fstl1, Ftl2-ps, Gabarap, Gask1b, Ghitm, Gja1, Gm12508, Gm13363, GM19420, Gm5805, Gm6788, Gmpr, Gnai1, Gnpat, Gpi1, Gpx1, Gpx3, Gpx4, Grn, Gsto1, H1f0, H2-Eb1,
H2az1, H2bc13, H3f3a, H3f3b, H3f5, Hbegf, Hexa, Hexb, Hk1, Hnrnpk, Hnrnpu, Hsbp1, Hsp90ab1, Hsp90b1, Hspb2, Hspb6, Hspb7, Hspd1, Htra1, Dap, Ifitm2, Ifitm3, Igfbp4, Igfbp7, Immt,
Isca1, Islr, Itga6, Itgb1, Itgb5, Itm2a, Bri3, Itm2c, Itpr1, Ivns1abp, Jup, Lama2, Lamb2, Lamc1, Lamp2, Laptm4a, Ldha, Lgals1, Lgmn, LHFP, LOC100044627, LOC100503055, LOC630855, Loxl1, Lrrc3b, Ltbp4,
Lum, Ly6e, Lyz1, Lyz2, Man1c1, Map7d1, Mat2b, Mcl1, Meox1, Mettl9, Mfap5, Mgp, Mid1ip1, Mlf1, Mlf2, Mlip, Mmp2, Morf4l2, Mpc1, Pfn2, Mrfap1, Msn, Msrb1, Mt2, Psap, Mtch1,
Mtus1, Mxra8, Myadm, Myh6, Myh7, Myl4, Myl6, Myo1c, Myom2, Nckap1, Ndfip1, Ndrg4, Ndufa11, Neat1, Nebl, Nedd4, Nid1, Nmrk2, Npm1, Nppa, Nppb, Nptn, Nr1d1, Nrep, Nrtn,
Nsfl1c, Oaz1-ps, Oaz2, Ogn, Olfml3, Osbp, P4hb, Pabpc4, Paics, Parm1, Pcbp1, Pcna, Pcolce, Pdia3, Pdlim5, Pea15a, Perp, Pfn1, Phlda1, Picalm, Pla1a, Plpp3, Pls3, Plxnb2, Pomp,
Popdc2, Postn, Ppia, Ppib, Ppic, Ppp1ca, Ppp1r14c, Ppp1r3c, Ppp2r1a, Prkar1a, Pkd2, Prnp, Psenen, Psma4, Psmb5, Psmb7, Psmc5, Psmd14, Ptma, Ptms, Ptp4a2, Ptprn, Pxdn, Pmp22, Pygb,
Rab11fip5, Rab18, Rab2a, Rabac1, Rac1, Rack1, Rap1b, Rbm20, Rbp1, Rcan1, Rhbdf1, Rhoa, Rhoc, Rhoq, Rnaset2a, Rpl10, Rpl11, Rpl15, Rpl23a, Rpl3, Rpl4, Rpl6, Rpl7, Rpl7a, Rpl8,
Rplp0, Rplp1, Rplp2, Rps12, Rps3a1, Rps7, Rrad, Rras, Rtn4, S100a11, S100a6, Sar1b, Scand1, Scarb2, Scn5a, Sdcbp, Serinc1, Serinc3, Serpinb6a, Serpine1, Serpine2, Serpinf1, Serping1, Serpinh1, Sh3bgr,
Sh3bgrl3, Shisa5, Slc12a7, Slc25a11, Slc25a13, Slc25a5, Smim14, Snrnp27, Snx3, Sparc, Sparcl1, Spcs3, Spop, Sprr1a, Spry1, Sqstm1, Add1, Srsf5, Sspn, Svil, Syngr2, Tbx20, Tcp1, Tex261, Tgfbi,
Timp2, Tmbim1, Tmbim6, Tmem176b, Tmem50a, Tmem70, Tmsb10, Tmsb4x, Tnfrsf12a, Tnip1, Tpm4, Tprg1l, Tsc22d1, Tspo, Uba1, Vcl, Vdac2, Vim, Vkorc1, Vps35, Wdr1, Wsb2, Wwtr1, Ywhae, Zfp106,
Zfp36l1

Down-regulated or lower (197):
Mpc2 Tnni3 Ephx2 Atp5pf Lpl Actn2 Ndufb2 Ndufb3 Eci1 Ndufv2 Myl1 Ndufa13 Fabp4 Vldlr Cryab Tuba4a LOC100503214 Hadhb Cpt1b Tpm1 Ndufa2 Gm10293 AI605517 Noct Gbp10
Rgs5 Acadvl Ckm Slc25a20 Hrc Plin4 Ndufa8 Ndufs7 Tfb2m Prpf19 Zbtb20 Glul Nme2 Hopx Gstk1 Zbtb16 Chchd2 Fhl2 Acaa2 Fabp3 Actc1 Ckmt2 Amd1 Eif1 Rpl28
Slc25a34 Aldoa Adgrf5 Cpeb3 Tcap Acot13 1200016E24RIK Rpl13a Ndufb11 Uqcrb Atp5mf Idh2 Alas2 Ptgds Timp3 Cox6b1 Myot Myoz2 Atp5mc3 Ndufab1 Ifi211 Ero1a Slc25a3 Cox6a2 Cox7a1
Gapdh Etfb Ces1d Pfkm Chchd10 Ndufb9 Ndufv3 Ndufs2 Eno3 Ech1 Rpl3l Idh3g Sdhb Hbb-b1 Ano10 Cox6c Uqcrc1 Tecrl Mcrip2 Oaz1 Ndufa7 Cycs Hjv Tacc2 Csrp3
Cyc1 Ndufs8 Ndufs6 Pln Sorbs1 Pdcd5 Coxfa4 Dynll2 Atp5f1d Acat1 Rps29 Dmpk Gatd3a Bdh1 Ndufb8 Ndufa9 Hadha Ddit4 Cox8b Tnnt2 Pde4dip Rps28 Myl3 Tpt1 Cmya5
Jph2 Rpl31-ps17 Uba52 Cavin2 Uqcrc2 Ndufb10 Gm13430 Ndufb4c Efnb3 Ldhb Eef1a2 Cox7c Lmod2 Nnt Plin5 Hba-a2 Atp5f1a Acadm Cox4i1 Atp5po Tnnc1 Uqcr10 Gm4076 Cox5a Atp5mk
Map1lc3a Ndufa3 Ivd Atp5pd Ndufa10 Pink1 Vegfb Slc25a4 Fth1 Rps27rt LOC100505088 Sdha Ttn Myl7 Atp5f1b Atp5f1c 6720475J19Rik Ndufb7 S100a1 Mb Etfa Atp5me Xdh Gm10221 Asb2
Tmem256 Atp2a2 Ndufa5 Ndufa6 Ttll1 Atp5pb Gm6402 Mylk4 Uqcrfs1 Ndufa1 Cox7a2 Bnip3 Tcp11l2 Gm9790 Cox5b Uqcr11 Myom1 Tgtp1 Atp5f1e Ndufc1 Mdh2 Myl2

Set: Hras  mouse GSE3530 sample 990
Study: GSE3530
